Organism: Homo sapiens
Source: Harmonizome dataset LINCS L1000 CMAP Signatures of Differentially Expressed Genes for Small Molecules
Set type: small molecule perturbation
Association: gene-small molecule associations by differential expression of gene following small molecule perturbation
Measurement: gene expression by L1000 assay

Increased expression (42):
- 1060P11.3
- A2M (alpha-2-macroglobulin)
- ACAA2 (acetyl-CoA acyltransferase 2)
- AGTR1 (angiotensin II receptor type 1)
- AKR1C1 (aldo-keto reductase family 1 member C1)
- ALDH3A2 (aldehyde dehydrogenase 3 family member A2)
- BCL2A1 (BCL2 related protein A1)
- CCL20 (C-C motif chemokine ligand 20)
- CEMIP (cell migration inducing hyaluronidase 1)
- CIRBP (cold inducible RNA binding protein)
- CTSZ (cathepsin Z)
- CYP3A5 (cytochrome P450 family 3 subfamily A member 5)
- DDIT4 (DNA damage inducible transcript 4)
- DLK1 (delta like non-canonical Notch ligand 1)
- DNAJC15 (DnaJ heat shock protein family (Hsp40) member C15)
- DPYSL3 (dihydropyrimidinase like 3)
- DSTN (destrin, actin depolymerizing factor)
- FABP4 (fatty acid binding protein 4)
- FN1 (fibronectin 1)
- FTH1 (ferritin heavy chain 1)
- G0S2 (G0/G1 switch 2)
- GDF15 (growth differentiation factor 15)
- GSN (gelsolin)
- HMOX1 (heme oxygenase 1)
- IER3 (immediate early response 3)
- IL1B (interleukin 1 beta)
- ISG15 (ISG15 ubiquitin like modifier)
- KRT18 (keratin 18)
- KRT23 (keratin 23)
- LGALS3BP (galectin 3 binding protein)
- MLPH (melanophilin)
- NEFH (neurofilament heavy chain)
- PSPH (phosphoserine phosphatase)
- RHOB (ras homolog family member B)
- S100A10 (S100 calcium binding protein A10)
- S100A4 (S100 calcium binding protein A4)
- SLC1A1 (solute carrier family 1 member 1)
- STC2 (stanniocalcin 2)
- TM4SF1 (transmembrane 4 L six family member 1)
- TPD52L1 (TPD52 like 1)
- TSPAN8 (tetraspanin 8)
- WIF1 (Wnt inhibitory factor 1)

Decreased expression (14):
- CCND1 (cyclin D1)
- CHN1 (chimerin 1)
- EGFR (epidermal growth factor receptor)
- GLUL (glutamate-ammonia ligase)
- ID3 (inhibitor of DNA binding 3)
- MYC (MYC proto-oncogene, bHLH transcription factor)
- PCDH7 (protocadherin 7)
- PLTP (phospholipid transfer protein)
- PODXL (podocalyxin like)
- RRS1 (regulator of ribosome synthesis 1)
- S100A9 (S100 calcium binding protein A9)
- SFRP1 (secreted frizzled related protein 1)
- ZEB1 (zinc finger E-box binding homeobox 1)
- ZFP36L2 (ZFP36 like 2 zinc finger CCCH-type)

Gene list: BRD-K33045404_-666_A375_6.0_h_10.0_um
